Gene set: Dmd Deficiency mouse GSE1025 sample 916
Species: Mus musculus
Database: Enrichr library Gene Perturbations from GEO
Study: GSE1025
Set type: genes differentially expressed after knockdown, knockout, mutation or overexpression of the named gene
Resource: http://www.ncbi.nlm.nih.gov/geo/

Up-regulated or higher (325):
Per1 U2af1 Ube2b Tmed9 Dpy30 Spag7 Krtap3-1 G0s2 Slc37a4 Pmp22 Glo1 Myom1 Cpne3 Rpl13 Eif4a2 Scn1b Atp6v1g1 Timm23 Pgm2 Hikeshi Btg2 Cox7a2 Plin4 Postn Ndufb10
Adipoq Cfl2 Cmbl Mapk6 Cyc1 Thrsp Ywhab Cog6 Tradd Sprr2g Cebpa Ywhah Mylpf Fyttd1 Dvl1 Ppp1cb Dlk1 Stbd1 Svil Ltbp4 Psmb7 Hivep2 Ndufb9 Col6a3 Ly6c1
Slc38a4 Tmem119 Ndufb11 Rnf11 Agl Tsc22d1 Hsph1 Coq9 Ssr3 Prdx3 Timm17b Gstm1 Nr4a1 Strap Gamt Ptp4a1 Pkia Chchd10 Aamdc Mrpl18 Sesn1 Oaz2 Rae1 Coq10a Ndufs1
Gdi2 Sypl2 Mrps34 Aopep Prepl Pdhb Rps27rt Rbm38 Dusp1 Ank1 G3bp1 Gm6570 Snx3 Grb10 Txn2 Rad21 Vbp1 Ctdsp2 GM19558 Zbtb20 Ndufv2 Gm10221 Ndufa9 H3c14 B2m
Rps23 Lpl Mdh2 Myod1 Myoz1 Myh1 Ndufa5 Egln1 Gpd1 Uqcrc2 Eif4g3 Ptcd3 Mtch2 Mbp Retn Scd1 Lats2 Cox17 Nop10 Alas1 2310061I04Rik Lgals1 Brk1 Sdhc Idh3g
Acta2 Zfand5 Mest Wdr1 Pdha1 Klf10 Rgs5 Eef1a1 Eef2 Sdhb Psmb5 Prmt1 Tmod3 Pdk4 Mff Fermt2 Rps16-ps2 Htra1 Csde1 Col5a2 Cox6a1 Bbln Mybph Ppp1r3c Cox6c
Dbi Fbxw11 Rsph3b Tfrc Tcea3 Cacna1s Ddah2 Smpd1 Nutf2 Ctnnb1 Isca1 Cd164 Srpra Serpinh1 Mrpl9 Gatm Mcam Sgk1 Slc12a2 Plagl1 Itm2a Col15a1 Fth1 Ndufb6 Hgs
Col4a1 Rnaset2a Napa Tspan7 Tob1 Ddc Mat2a Camk2b Ldb3 Ghitm Aimp2 Rps7 Acaa2 Dynll1 Cpe Atp5mj Map2k3 Inppl1 Hnrnpa2b1 Hmgcs1 Selenot Mir686 Plpp3 Ryr1 Stard7
Cryl1 Rab18 Azin1 Ppp1r14b Atp5f1a Mpc2 Uqcrh Gm15772 Ccdc50 Dcn Arl3 Tnnt1 Tnni2 Rpl36 Hspa8 Kdg4 Col5a1 Grcc10 Snu13 Myf6 Tuba1b Ppp2r5a Zfand6 Ifi27 Mef2d
Rps11 Krtap8-1 Uqcrc1 Ppp3ca Fkbp1a 4833439L19Rik Atp5pf Cs Myog Actc1 Cfd Vps4a Pdlim3 Rps5 Nfib Marchf6 Vamp3 Rps18-ps6 Nnat Dcun1d5 Tmem131 Srsf11 Actg1 Dld Qdpr
Phkg1 Rars1 Rab7 Sdha Rplp0 Eef1a2 Rps2 Pea15a Gspt1 Plec Ccng1 Dynll2 Pomp Hsp90aa1 Rpl19 Ndufs5 Cavin2 Dnaja3 Rere Lsm14b Sdhd Abcc9 Itm2b Hif1a H2bc4
Atp5po Eif1 Vasp Cox7a2l Fos Calm1 Ppp1cc Col4a2 Pnrc2 Yju2 Eif2b4 H3f3a Psma3 Ndufs2 Mlf1 Park7 Dpt Bzw2 Rps3a1 Nek7 Suclg1 Ptp4a2 Gys1 Rpl28 Hibadh
Polr2l Csnk1a1 Nisch Elavl1 Hspa5 Ckm Myadm Akirin2 Ndufs3 Rpl34 Sucla2 Aqp4 Slc25a25 Rtn2 Ndufa3 Ubap2 Cst3 Myom2 Atp5f1e Erh Ubc Ndn Gorasp2 Trp53inp2 Sh3bgr

Down-regulated or lower (275):
Fmod, Hcfc1r1, Psmb6, Serp1, Acta1, Serpine2, Dpm3, Cirbp, Ca2, Rpl5, Myl3, Uqcrb, Bri3, Aco2, Hspe1, Mt2, Rabac1, Clec11a, Tpm3, Retreg1, Tnnc1, Rpl22l1, Casq1, Esd, Thbs2,
Ilk, Ptgis, Smyd1, Tspan9, Timp1, Maged2, Acadm, Tle5, Sec31a, Ankrd2, Eno3, Snrpb, Sema6c, Atox1, Bgn, Pkm, Sprr1b, Col11a1, Jtb, Ybx3, Psmd4, Mdk, Anxa2, Pgk1, Hmgb3,
Gnai3, Coro1c, Ybx1, Sf3a2, Mmp14, Taf9-ps, Col11a2, Dpf2, Rin2, Twf2, Nbr1, Mcrip1, Myl2, Dmp1, Chchd3, Dscaml1, Eif4a3, Rac1, Hint1, Psmb3, Lta4h, Ibsp, Rps26, Csnk1g2, Elob,
S100a8, Serpinf1, Cox7b, Alyref, Sem1, Krtap5-1, Dnaaf10, Mt3, Plac9, Timm13, Gnb2, Hmgn1, Alad, Arpc4, Uqcrq, Banf1, Ngp, Tubb3, Dap, Plk3, Nnt, Trim28, Hadh, Cox7c, Jund,
Rpl10a, Cd9, Sec16a, Dhrsx, Bglap2, Ypel3, H1f0, Acan, Mfge8, Actb, Snrpg, Atp5if1, Arfgap2, Psma7, Nsa2, Skic8, Pcolce, Acp5, Gapdh, Sec61g, Actn3, Hbb-b2, Gpc3, Myh8, Lamp1,
Akt1, Epn2, Cnih1, Ccn3, Rps19, Myh3, Myh4, Surf4, Rpl3, Rps24, Spp1, Sar1a, Ank, Nudt3, Gypa, Ckb, Tnni1, Tnnc2, H2ac6, Cd99, Gpc1, Mt1, Stmp1, Gja1, Lsm7,
Ppib, Col1a1, Mmp9, Lum, Anapc5, Idh2, Fabp3, BC004004, Polr2m, Aimp1, Sec61a1, Ap2m1, Dmpk, Eno1b, Igfbp6, Angptl2, Nop53, Hspg2, Ctsd, Mgp, Eif3k, Dctn1, Snrpe, Rpl18, Hba-a1,
Pygm, Polr2f, Kdelr3, Erdr1x, Creb3l1, Fmc1, Ubl5, Rpl27a-ps4, Myl12b, Sumo3, Ostc, Padi2, Sspn, Morf4l2, Ech1, Pus1, Tcf12, Adprh, Plat, Copa, Tuba1c, Ywhaz, Nucleolin, Cyba, Micos13,
Rpl27a, Anxa1, Nrap, Rrbp1, Med27, S100a10, Rps17, Supt6, S100a6, Scx, Calu, Bpnt2, Atp2a1, Tubb5, Mrpl12, Nav2, Fkbp10, Myh7, Mmp13, Rps10, Pgam2, Rbm3, Fbp2, Bsg, Wbp1,
Tpt1, Col6a1, Crip1, Clk1, Rnf10, Fam120a, Slc25a4, Clptm1l, Cstb, Tnnt3, Pla2g12a, Pdia3, Slc4a1, Ppia, Gpi1, Prpf8, Alpl, Dstn, Camp, Agap1, Tspo, Gnai2, Tpi1, Ranbp3, S100a9,
Tpm1, Myl1, Galnt2, Ctsk, Sod1, Glrx3, Akt2, Ak1, Cd24a, Adgrd1, Gm11353, Polr2k, Rps27a, Pfkm, Mb, Tubb6, Cystm1, Ptp4a3, Rpsa-ps10, Rpl10, Dek, Tnc, Sparc, Ramp1, Alas2
